Organism: Homo sapiens
Source: Enrichr library LINCS L1000 Chem Pert
Set type: genes differentially expressed after treatment with a drug or compound
Resource: https://clue.io/

Up-regulated or higher (122):
SQLE, TSC22D3, LDLR, CEACAM5, INSIG1, NSDHL, NPC1, BEX3, GRN, FLRT2, CST1, ASS1, MAOA, AZGP1, FRY, TOX3, TSPAN8, ZNF91, GPNMB, DDIT3, ORAI3, VAT1, ENO2, PXDN, HPGD,
MTSS1, SLC2A6, TRIB3, TSPAN1, FDFT1, KLF6, DHCR24, BNIP3L, IRS2, CTSK, SREBF2, CYP51A1, OPTN, PHYH, HEBP1, LGALS4, GNAI1, CCNG2, ACAT2, GNPDA1, USP9Y, ACSL3, TFF1, MME, BEX4,
RPS6KA1, LHPP, ERG28, CHN2, FASN, S100A14, FADS2, ALDOB, ASAH1, SPINK4, SNN, SCML1, IDI1, CDKN1C, SREBF1, ELOVL6, VNN1, MUC2, HMGCS1, SCD, HMGCR, MSMO1, NEU1, ARMCX1, CTSD,
DHCR7, DDX3Y, IDH1, LGALS2, MINDY1, SLC67A1, ATP10B, FTH1, FADS1, NUPR1, ALDOC, TXNIP, EPB41L3, MXI1, EBP, DUSP4, PRNP, RNF128, SERPINA1, MAP7, FDPS, REG1A, ANXA4, KLF4, GM2A,
WDR45, SPP1, NEBL, PHLDA2, VDAC1, ACACA, SC5D, STXBP1, TPP1, CHAC1, GSDME, RAB32, RDH11, LSS, CRYBG1, PYCARD, CAPG, LPIN1, DIO1, KRT20, PNPLA3, TRAPPC6A

Down-regulated or lower (78):
ALOX5AP ANP32E AQP3 ARHGDIB ASPM ATAD2 AURKA AURKB BAZ1A BIRC5 BOP1 BUB1 CA12 CADM1 CCNA2 CCNF CD74 CDC20 CDC25A CDK1 CENPN CEP55 CNN3 COL1A1 CP
CXCL14 DDX21 DEPDC1 DLGAP5 EFNB2 ELANE GTSE1 HES1 HEY1 HLA-DRA HMGN3 HP ID3 IGFBP5 IGL KIF14 KIF18B KIF20A LAMP5 LAPTM4B LCN2 LDHB LMNB1 LTF MAD2L1
MARCKSL1 MCM10 MCM5 MSX1 MYCBP NCAPG NEIL3 NEK2 NLRP2 PBK PLK1 POLE2 POSTN PRAME PUF60 RBP1 RCAN1 RFC5 SHCBP1 SLN SLPI SPC25 SRGN TACC3 TNC
TRIP13 TTK UBE2C

Set: LJP005 A549 24H-YM-201636-10
